delsoline
Homo sapiens, DSigDB

Evidence: expression signature from Connectivity Map microarrays

Down in HL60 cells (1):
SLC16A3

Down in PC3 cells (1):
- APP (amyloid beta precursor protein)

Up in PC3 cells (2):
- RAD23B (RAD23 nucleotide excision repair protein B)
- RCC1 (regulator of chromosome condensation 1)
